# CRCGN015_MCF10A.WT.HP_24H:K18

Organism: Homo sapiens
Source: Harmonizome dataset Carcinogenome Chemical Perturbation Carcinogenicity Signatures
Set type: small molecule perturbation
Association: gene-small molecule perturbation associations by differential expression of gene following small molecule perturbation
Measurement: gene expression by L1000 assay

isobutyraldehyde 11.31 um perturbation at 24 h in MCF10A.WT.HP (Carcinogenome)

Increased expression (1000):
WIF1, SPAG4, MKNK1, EMX2, SYT2, BCL2L10, CPAP, RAB11FIP2, PSORS1C2, AQP2, PKD2L1, KRTAP5-2, P2RY6, ITGB8, LILRA6, PSG7, PGLYRP4, WNT16, MAP3K19, SOCS3, FLOT1, KRT2, KCNC3, PSG2, COL18A1,
OR52A1, MAFK, DRC4, F7, EPHB2, ERN1, KCNQ3, GFRA3, KRT9, LMO1, TEC, ZFP91, CD300C, HS6ST1, EVL, DRD5, MELTF, CLDN4, LCE2B, PRPF31, MAP3K8, PRSS53, SH3GL3, THEM6, KRT75,
IFNA13, OGDH, ATL2, LOXL1, CLCNKA, WDR4, PSG6, AGR2, ASCL3, HDAC11, PAX8, TNFRSF8, PTGIR, ZNF528, KRT1, RDH8, E2F2, USP5, IFNA21, TBXT, HBA1, LMTK2, RNF208, PLEKHG5, SRC,
HPN, CRYAB, KCTD11, ADPRH, NFE2L3, OR2S2, IL22, HRH2, KPLCE, TRIM25, TMPRSS5, CD80, LGI2, PFKFB4, AQP5, ADAM20, POM121, KIF2C, PAPPA2, GSTT4, GPR52, PARP3, IFNA7, TTC21B, SLC39A2,
FLG, EYA3, CLDN9, GAA, LILRA4, ZNF507, SSUH2, ZNF76, GLRA2, OR1E2, THRB, NPPA, KCNMB1, FGF6, PRAMEF26, CETN1, TNFSF12-TNFSF13, NTSR2, ODAD2, CD33, JPH2, GCGR, KIT, PAQR6, TGM5,
SNAP25, MYLK, COMP, DEFB1, IFNA10, SLC12A8, MMP27, IKZF2, MXD3, U2AF2, IL12A, STX11, CYP19A1, LILRB1, CHRM4, SLC16A8, HPSE2, RAB3D, ZFP37, HLA-G, TLR8, EFR3B, KSR1, LILRB4, SUV39H1,
PSPN, CDSN, POM121L2, CCKAR, GPT, SLC5A5, PTPRJ, NANOS3, ANGPT4, CASR, LORICRIN, ATRIP, CEP72, PCP4, A4GALT, DNAH6, LUZP4, TAAR5, PRAMEF12, TET3, GNG3, AMACR, PRSS23, CABP5, CCL27,
IL22RA1, FCN1, DSG1, ZNF460, PTGIS, CBX2, STRA6, SLURP1, SIGLEC1, RPS8, IDE, LOC107987479, CHRNA10, RASSF4, LOC124906748, MYBPC3, CMKLR1, OTUB2, MIIP, KRTAP2-3, PCDHB1, CEACAM4, CTNNBIP1, KRT85, DAO,
EGF, LAG3, GRAP2, TRPM2, KIF25, PIK3R5, CA6, PSG3, WNT2, TEX28, HECW1, LGALS14, OR51E2, GPR183, CEP85, BCORL1, NFKB2, NCR2, KRT38, ACKR2, SLC1A4, ARR3, SLC6A11, PILRA, CTNNA3,
BICDL1, CXCL2, LRRN2, CACNA1F, SLC5A7, PROS1, RGS7, AKT1, ASAP3, GNG13, OR1F1, PCDHGA5, PMFBP1, COL15A1, PRKAB1, KRT35, WNT3, CWF19L1, HYDIN, ADAMTS5, PDE1C, NEUROG1, ZNF236, BARX2, AMBN,
GJB4, PADI1, GEMIN7, IL19, AMOT, ASF1B, KANSL3, ING4, RCVRN, FGF7, EZH2, CLDN16, CDK19, NUP210, TLX1, KCTD14, CALM2, CNTFR, ZCWPW1, CNRIP1, CRHR2, GPR132, CHRNA2, EXPH5, HIVEP1,
CPED1, IPPK, SLC8A2, FN3K, OVOL1, AMHR2, BIRC7, POU2F1, NTF3, GDF9, OR1G1, PROP1, SH3GLB2, SPINK5, AVPR1B, BATF3, RFX3, PSG4, VSNL1, RFX2, NSMF, TLCD3A, UBE2D4, PSG5, CLUL1,
GJD2, CHRDL1, GRM1, CDCA4, AIRE, P2RX4, POLL, GPRIN2, ATP12A, RSPH6A, SIGLEC7, ZNF280A, FFAR2, AFF2, LOC124906280, GJB1, HBB, FGF22, MPP3, LGALS7B, TRHR, ZBTB44, SPTBN5, TMEM259, ZIC4,
SMG9, CD207, GDF5, TSPAN9, EPHX3, DEF6, IRF5, OR7C2, FAT2, BIN2, CLCNKB, NOD2, NEU3, TOM1, MBTPS1, MS4A5, EPPK1, DNMT3L, SCN8A, C2CD2L, PCYT1A, RAB40C, SHOX, TCHH, TLR7,
G6PC2, PLEKHG3, MKS1, GABRA4, TSPO2, DNAJA4, ZNF35, HNF1A, PGPEP1, VCY1B, KLK6, F12, BHLHE40, TSPAN32, AFF3, OBSCN, YIPF2, LMAN1L, FOXRED2, RHBG, RAB6B, ADAM15, SLC22A14, ATP10A, C8B,
GFRA4, CXCR1, RALGPS1, OR1A1, SLIT2, SYMPK, PRRG3, ACRV1, PSD4, GARRE1, PCDHB13, SLC8B1, NT5DC2, LY6G6C, TP53I11, GNB1L, TMEM101, PLCB1, B3GNT4, CARTPT, CCN3, CNGB3, GRIN2C, CPZ, GRK2,
HTR1F, WHR1, CDHR1, ZNF816, HYAL4, GHRH, PPFIA2, MRAS, TXNRD2, ALPG, CHIA, FOXE3, KLF4, MAG, TEF, KLK8, HEYL, TRPM3, HNRNPCL1, GPATCH2L, RRAGB, PPFIA4, ST7L, MYH15, UPF1,
PRKCE, ELOVL5, CIB2, ZNF750, RAD54L2, NPAP1, PCDH12, WWOX, OXTR, HOXC8, MAP3K13, SOX17, GFPT2, KIR3DL3, ADCYAP1R1, ATP8B4, FGR, UBOX5, FCAR, RUNDC3A, STXBP6, MATN1, ABL2, CAMK2B, HOXB5,
KRT31, NFIX, CSN1S1, RIC3, ENPP4, RNASE4, FRMD1, KLHL29, PDE11A, HTR3A, DHX38, HTR5A, ZNF548, TACR3, C1QTNF3, CHRNE, IFNA6, IRS4, LALBA, FPR1, GABRA1, CATSPERG, LGR5, RBM42, SSTR4,
CIDEB, SLC22A11, PRH1-TAS2R14, MMP24, GNAT3, SIGLEC5, MAP3K2, CAPN6, DIO2, TOM1L2, HTR2A, MSRB1, RBPJL, SOSTDC1, APH1B, SLC30A10, CHRNB2, NAGA, PRDM13, VEGFD, GRK1, ECI1, HUWE1, RAB40A, DLX6,
MVK, HSPA2, GRM6, KLF8, OPRL1, DOK2, NUCB1, TUBB2A, MAPK8, AOAH, CLDN8, GABRD, HS1BP3, PSG9, CALCA, SLC52A1, CASZ1, SLC6A6, AKT2, RFPL3, AGRP, CLDN11, MS4A6A, ADGRB1, GALR3,
DOCK2, LRCH1, SLC8A1, KIF1B, GSTM5, CHRNB3, IL6, NRL, ITGAX, FXYD1, CPNE2, LILRA1, DPP4, ADRA2B, GNB3, TPSD1, PDE6G, DEFB126, AVPR2, GJA9, LOC107987462, UNC93A, TNRC6B, AMDHD2, MAP3K6,
PSEN1, SGMS1, PPP5C, FOXN1, MYL7, ADAM11, CHRM5, ATG7, PPIL2, HHLA1, KIF5A, SLC5A2, PATZ1, PRDM5, TBXAS1, PRAMEF10, MAP3K10, CST2, CT55, CDH6, INO80D, STUM, PHF13, ABCG4, HNRNPC,
MC5R, EPHB3, PPP1R9A, OR10J1, RRH, BTNL2, ALDH3A2, TPSG1, CACNG2, ZIM2, OBP2A, ELF5, SPRR1A, LY6D, PLPPR1, LOC124906741, PTGES2, DDX51, GPR50, HLA-C, PYCR1, BCL9, ARFRP1, TAS2R13, MYT1,
HERC3, TLK2, ADTRP, WNT8B, KRT33B, IGFBP2, VGLL3, ZNF219, EPB41L5, CASKIN2, TAAR2, KCNA5, LTB4R, AIF1, SLC25A4, THTPA, TUBB4A, CHRM2, TAF6L, HIVEP3, CASP5, DCAF13, GCNT1, SPRR2B, AGPAT3,
SLC17A7, OR2B6, BDKRB1, ALOX12B, KCNK7, DGKQ, TNFRSF9, CD226, KRT16, PSG11, ARHGEF10L, NEUROD4, SLC11A2, GALK1, ZNF419, SPINT4, TSKU, SIGLEC6, SEMA3A, ARMCX5, TMPRSS6, MTHFSD, CWC25, UCP3, ZKSCAN2,
NEO1, SULT2B1, KCNV2, ADAMTS9, HCN2, FMO1, GPR75, MASP2, FANCC, TAS2R4, MMAB, TROAP, KRTAP1-3, KIR2DL5A, TTC38, OSGIN1, BRAF, FOXP3, AGTR2, ONECUT1, SETBP1, MTNR1B, FLRT1, ZNF552, RNF43,
APOC2, CCDC82, AACS, SH3BP2, HLA-DOA, PSMD3, IL2RA, ZNF839, TBX5, TNFSF10, TXNIP, OR1D4, NLGN4Y, SLC11A1, PI15, NUP88, IFT54, IL36RN, ZP2, SIGLEC9, RNF39, LILRB2, TNFRSF11B, KCND1, MCF2L,
GP1BA, GSTCD, FBXO42, SLC25A10, MYO7A, PEX5L, CDY1, KLF15, OVOL3, SLC15A2, S100A5, RORC, GGA3, EDA2R, NOS1AP, ODAM, MC3R, ASIC3, CADM4, LMOD1, ASGR1, TBX19, AMELY, SLC14A2, SPRR1B,
TRIL, ST8SIA4, CLEC4E, CD93, NLRP2B, CNTN6, SLC1A2, PRAMEF13, CCIN, PLA2G4B, PEAK1, ZNF835, NPY4R2, HCN4, HOOK3, SLCO1A2, CGREF1, SDC3, C8A, NKX6-1, ARSF, PRKAA2, PLEKHO2, DBNDD1, APBA1,
GPR22, PDE6B, SPDEF, FSCN3, CYP7A1, PEPD, ADM2, STAT5A, GRIN2D, RHEX, FES, TNFAIP1, TDRKH, NYX, ZNF747, ACBD4, OR7C1, CDX4, EVC, GIMAP5, SYN1, ZNRF4, IL36R, PKN1, MUC7,
CLBA1, RSU1, PLXNB1, SH2D3C, TPD52L1, ARHGAP35, ENO1, DTNB, VWA7, HLA-A, SEMA4A, DNAAF1, DNMBP, ULBP1, SLC24A4, TRPM6, RGSL1, DGCR2, ID4, PLA2G5, CNTN2, VPS50, TNF, MED31, ZKSCAN7,
ZNF711, TUBB, ACSS3, TMSB4Y, TGFBR3, SDHAF1, DNAH7, MPIG6B, WNT4, KISS1, CLDND1, TRAF1, GNGT2, BICRA, LONRF3, NPLOC4, NALF2, FAM193B, MAD1L1, ADAM18, RXRA, RYR2, PRL, SIM1, TRAPPC9,
IL15RA, ADGRL1, ZNF614, PTPN9, LRRC14, ADRB1, PHLDB1, PLA2G2F, PARD6B, GRM4, GRIN2B, HCK, IL36G, ZCCHC24, CEND1, CCDC170, RPH3A, BSPRY, OXT, CNTLN, GUCA1B, LHX6, SSX5, HS3ST3B1, ARHGAP24,
DUSP14, PCDHB12, DCHS2, CLDN3, FAM107A, PRELID3A, PFKFB1, DLK2, ZNF710, GPR27, FMOD, EPN2, UCP1, OPRPN, RPH3AL, CUX1, LUZP2, GAST, P2RY4, P2RX3, EDAR, PF4V1, ANGPTL8, ASH1L, NEFL,
CLDN15, CYP2F1, RASGRF1, OR12D2, CPVL, ZNF287, RALYL, KCNB2, DEPDC5, CFHR5, CACFD1, HTR1B, CYSLTR2, TUBA4B, CDH18, ZNF780A, SERPINB4, IL26, SIX3, GPR37, SERPINA10, TRPC3, SCN10A, SLAMF1, TLR6,
CFHR2, LRRTM2, PDE12, IL13, KMT2D, ASIC1, FSHR, CMTR1, FGGY, CBL, SLCO2B1, INPP5J, HOXB9, TOP6BL, HABP4, SPAG7, NINJ1, NEURL1, TRPC7, PKP3, SIRPB1, FCHO1, PPP1R12B, ALOX5, DIRAS2,
ZBTB39, GLRB, SYP, MOSPD3, CD151, MYH11, ABI3BP, SOX14, GJA3, SCARA3, PALMD, BCL6, HCFC1, OR10C1, TWF2, GRM3, IMPA2, RAPGEF1, GPRC5D, ADRB2, PLEKHB1, NTSR1, RPE65, EMILIN2, CNTN5,
CERS4, BRF2, SLC26A1, TUBA3E, SLC13A3, SV2B, RFPL2, PCDHGA1, GGTLC1, CDH20, NMUR1, PLA2R1, HSPB2, RSF1, ZNF280B, DGKG, PDHX, ANO2, POU2F3, RPL10A, DPP6, WDR62, OR7A17, TFEB, CD300A,
FCGR1A, DMD, SLC35F5, DNAL4, ZNF585B, PLCH1, ADARB2, GNRH2, KCNS1, ZNF253, CEMP1, ASIC2, OR5I1, KCND2, NMBR, TSHB, FSTL4, PRR3, PAX1, OR10H3, KLHL35, CCDC177, LY86, BRINP2, HTR1A

Decreased expression (257):
LYPLA1, IARS2, SMNDC1, SLC35F2, NUP93, UFM1, RTCA, CAB39, P2RX5, CDPF1, SDCBP, PRR13, MSMO1, MRPL15, LPGAT1, NLRP4, CMAS, AMZ2, NGRN, BOLA2B, GLIPR1, UBFD1, POLR3E, CD81, YARS2,
PLK1, ATP6V1H, UBE3C, DDX42, UBQLN2, LAMTOR3, SERPINE1, MTIF2, UQCR10, TATDN2, TNIP1, ATIC, YME1L1, LOC112694756, DNM1L, ITGAE, SLC6A15, SMARCAL1, ZC3H15, EXOSC8, COG7, MRPS16, UPP1, RPN1, CAPRIN2,
C1QBP, SLC7A5, TM7SF3, ECM1, AURKA, ATP6V0B, FKBP14, DNAJA1, CIB1, LSM8, MTFR1, XPNPEP1, TIMM10, TDRD3, GNPAT, TIGAR, LCMT1, XPO6, DPM1, OSBPL1A, EMC6, SLC20A1, NCK2, LYPLA1-TCEA1, PALB2,
NOP16, CBR3, RBM22, TOPORS, WDR12, KANSL2, CNIH4, S100P, TM9SF2, HEMK2, HSPD1, NUTF2, TMBIM4, ANKMY2, EXOSC4, MRPL18, DTD1, WDR3, CANT1, LOC128125814, TUFM, NDUFAF4, RABGAP1L, CDK4, LDHB,
GALNT1, SRRD, CCNH, ACP5, ARL6IP1, RNFT1-DT, CTNNB1, JMJD6, IDI1, ENOPH1, SAP30L, TCIRG1, TOB1, MKNK2, NUDT9, TMT1A, SH3BGRL3, IMPA1, ERGIC2, GLOD4, HAT1, AUP1, SNRPA1, UPF2, UBE2V2,
MALT1, MANF, ILKAP, TRMT112, CHORDC1, NFU1, SS18L2, IL1RAP, RAP2A, INTS13, DNAJC2, SLC25A32, HSD17B7, CYP51A1, ADAR, TAX1BP3, BID, RPF1, ARPC5L, PDCL3, HSPH1, GOLT1B, ASAH1, TBPL1, LBHD1,
MXRA7, XPOT, GEMIN6, ATP6V1G1, NPIPB5, TBK1, CCP110, TTI2, ST8SIA1, CKLF-CMTM1, DNAJC9, DPP3, COIL, EIF2S3, UBR7, SERINC3, THUMPD1, PIGP, ESYT1, SP140L, TERF1, COLGALT1, OAT, UCHL3, SLC37A1,
GLRX2, NUDC, EI24, LYRM2, TIMM17B, FHOD1, GTF2E1, TPST1, ADD3, MAP2K1, FXYD5, ACAP1, AKIP1, TRA2B, FASTKD1, HSPA5, TOMM34, ALG5, CNOT9, MSN, TMEM248, PPP1R14B, IFI6, TPBG, CRLF3,
ATP8B1, HSPE1, ATP6V1F, GID4, CNPY2, WDR26, SLC35E2B, HSPA1A, RNF138, RB1CC1, NOL8, TKT, HSPA1B, NOP2, ASAP2, FBXO21, PPRC1, KHDC4, KYAT3, ABCC5, ZWILCH, MOK, G3BP1, GPM6B, COA4,
WDR19, NDUFS2, NGLY1, DECR1, DONSON, NDUFB11, TM9SF3, DPH2, REEP5, ZNF593, LYL1, BAG3, INTS6, ID3, GNL3, NFATC2IP, ARPC2, PPCS, NDUFB4, ECHDC1, CEMIP2, AATF, TASOR, YY1AP1, CSNK1G3,
SDHB, NANS, JOSD1, BFAR, LUC7L3, NAA16, ANXA10
